Organism: Homo sapiens
Source: Harmonizome dataset Carcinogenome Chemical Perturbation Carcinogenicity Signatures
Set type: small molecule perturbation
Association: gene-small molecule perturbation associations by differential expression of gene following small molecule perturbation
Measurement: gene expression by L1000 assay

Increased expression (18):
- DNMT3A (DNA methyltransferase 3 alpha)
- RELB (RELB proto-oncogene, NF-kB subunit)
- EPHB2 (EPH receptor B2)
- GSTZ1 (glutathione S-transferase zeta 1)
- MINDY1 (MINDY lysine 48 deubiquitinase 1)
- PRR7 (proline rich 7, synaptic)
- ANO10 (anoctamin 10)
- ADAT1 (adenosine deaminase tRNA specific 1)
- DENND2D (DENN domain containing 2D)
- PLSCR3 (phospholipid scramblase 3)
- UBE2A (ubiquitin conjugating enzyme E2 A)
- PCNT (pericentrin)
- PFKL (phosphofructokinase, liver type)
- SATB1 (SATB homeobox 1)
- ZNF222 (zinc finger protein 222)
- NFKB1 (nuclear factor kappa B subunit 1)
- LHPP (phospholysine phosphohistidine inorganic pyrophosphate phosphatase)
- RAB15 (RAB15, member RAS oncogene family)

Decreased expression (11):
ALDH1A1, PSMD10, TM9SF3, CDC20, HSD17B10, PECR, ADH5, IL12RB2, RAI14, ATG4A, SPAG7

Gene set: CRCGN015_HEPG2_48H:L15
etodolac 11.09 um perturbation at 48 h in HEPG2 (Carcinogenome)
